# BC-13-OQ01_0.01uM

Organism: Homo sapiens
Source: Harmonizome dataset NIBR DRUG-seq U2OS MoA Box Gene Expression Profiles
Set type: drug perturbation
Association: gene-drug perturbation associations by differential expression of gene following drug perturbation
Measurement: gene expression by RNA-seq

Dose=0.01uM, Ispinesib, Kinesin-Like Spindle Protein KIF11 (KSP, Eg5) Inhibitors;Antimitotic Drugs targeting KIF11 (Novartis, 6851740)

Increased expression (209):
MT2A, CDC20, TGM2, TIMP1, KRTAP2-3, UPP1, KRT18, TAGLN, FOSB, HRNR, SDC4, PFN1, SSR3, SMAGP, VGF, COTL1, PDLIM4, PHLDA2, RPL32, IMP4, PSMD2, EFHD2, BEST4, TIMM13, ACTG1,
MRPS34, MT1E, PLAUR, SLC3A2, MAP2K3, EPHA2, ARPC4-TTLL3, PXDN, POLR3H, CD44, EXTL3, ATP6V0B, RHOF, CAPN15, SLC52A2, SPCS1, SNRPD2, ZYX, RHOC, FOXD1, SCN4A, CLMB, IPO4, ZNF593, EIF3B,
CLIC1, SH3BGRL3, KIFC3, PLEK2, PSMB7, ITGA3, MYEOV, RPS19BP1, SPNS1, TRAF1, BCL2L1, FHOD1, CSRP1, CD59, IL1A, CAPN2, HMGA1, ETV4, TRPM2, ARMC6, KCNN4, LTBR, WDR46, SMTN, CST3,
ETV5, QSOX1, BOP1, OCIAD2, FARSA, USP36, MRPL34, CCL3, ATG101, ARFGAP1, RBM14-RBM4, RANGAP1, ADRM1, NEDD4L, EVA1A, NUDC, PFDN2, PHC2, NOP16, TOMM40, PLK3, WDR1, PPY, IRGM, DVL1,
ARHGAP22, SPHK1, RANBP1, RPS2, TMX2, RRP1B, NTMT1, EBNA1BP2, PES1, PSMD8, POTEF, EIF3C, RNASEH2A, PIEZO1, NIBAN2, MRPL4, PPP1R18, NOP10, GLRX, ILK, OAZ1, HSPA8, RPP21, EIF6, MTLN,
PHB2, SEC13, POLR1D, RNF39, IRAK1, SMYD5, MRPS2, EIF5AL1, PIM3, SNRPC, POLR2C, PLK1, PRMT1, NFKBIE, TIMM8B, IFRD2, YRDC, SFXN3, KISS1, RAC2, PLOD3, MRPL12, PMPCA, ITPA, GRWD1,
SLC25A37, MTCH1, GDF15, ATP5F1D, DENND2C, BCAP31, CCNI, CCNB1, COMMD5, UCK2, MRTO4, KIF2C, AVPI1, PLEC, VSTM1, PTRH2, EXOSC4, TROAP, SURF4, FLNC, CCN2, DMKN, NOC2L, CORO2B, EIF4E2,
GPR3, MBOAT7, FGF5, MYC, GAR1, SEMA7A, AEN, GPATCH3, OSBP2, FLNA, CSNK1E, TCP1, PYCR1, SLC7A5, SYTL3, ATG4B, TACC1, DDX56, PRELID1, XPO5, PPIF, YKT6, C8orf82, FSCN1, DNMBP,
RNF145, EHD4, PPDPF, LIMK2, TPST1, SAA2, GADD45GIP1, TMBIM6, HPCAL1

Decreased expression (221):
DHRS2 EDN2 MAGED1 CPA4 TOP2A PCLAF HSPA1A SMIM29 ACKR3 BEX3 TMSB4X CXCL14 BMP4 PDLIM1 RRM2 ZXDB CLPTM1L SDC2 STMN1 TUBB TPM1 CSDC2 RMI2 CALM2 RHOBTB3
IMPA2 JPT1 MCM7 UBE2C GINS2 CIRBP PCLO GABARAP SOX4 MCM6 ERG28 ARL6IP1 TNNI3 MAGED4B LOXL4 CHAF1B JUND PLCXD1 DSN1 TRIR TMEM37 CRYAB CDKN2C LMCD1 ABHD4
ARL4D MCM3 CD70 KPNA2 DUT APOBEC3B GADD45B GLS2 PLCD1 NPC2 RBP1 AKIP1 CDCA3 CYB5A MTHFD2 ALOX5 PLK2 TPT1 WNT11 MCM4 MUSK RNF187 CDK1 SCD NAP1L1
TMSB15B RPS4X SSC4D ANAPC11 KHDRBS1 EEF1A1 WNT6 CDC45 SMAD6 MAB21L4 ANXA10 TYMS IDH2 PSAT1 FEN1 KCNK1 PTMA P4HA2 LRRN1 ASIC1 C1orf198 HBP1 MORF4L1 VPS72 HNRNPM
PHF21A MELK CENPM EXOC5 LARP6 GSTM4 ACYP2 TCF7L2 NPPC LAMA5 YWHAQ PJA1 HSD17B4 BRK1 TBC1D31 RPL5 CLDN4 BNIP3L KTN1 MTHFD2L MXD3 RTN3 TMEM106C CDC6 RPS6
ARMC1 UBC HAPLN1 FBXO5 CENPI LONP1 RPS7 KIF20B CNPY4 ID1 PPP4R3B UXT AP1M2 CARHSP1 PAPSS1 ALDH3B1 MCM10 FAM20B CDKN1B NEURL1B SUMO2 SLC38A2 IP6K2 WDR76 INSIG1
MLLT10 IDH1 TGFB2 GCLM NREP CLIC3 ROGDI NACA AMPH ATAD5 SMCO4 RNF103-CHMP3 RPS3A FBXO2 TCEAL2 ARID1A TRIM16 DCUN1D4 FSTL1 KRT10 CCNG2 RAB7B PLCE1 DPY19L1 PTRHD1
RPS3 CLSTN3 CRTAP KDELR3 PLRG1 COMMD3 PGM1 ESCO2 SLC67A1 CSE1L UCP2 CDKN1C MFAP1 PCNA RIPOR2 PCED1A IFT22 DPYSL2 GNAS C19orf81 FNDC4 TPGS2 HSPB1 COMMD3-BMI1 DTL
MRAS ARL4C C12orf57 SYNPO SLC35E2B SERPINB6 SGCB MAGED2 STAU2 NOTCH3 GOPC HINT3 NIPSNAP1 SH3D19 ENSA RPS27L FBXO3 FZD2 ALDH6A1 DNAJB2 CFAP58

Link: https://pubchem.ncbi.nlm.nih.gov/compound/6851740
